Gene list: Satellite Hdac4 Identify Modulated GSE106445 1
Species: Mus musculus
Database: Enrichr library RNAseq Automatic GEO Signatures Mouse
Study: GSE106445
Set type: genes differentially expressed between conditions of a GEO RNA-seq study

Up-regulated or higher (250):
Lgals9, Plk2, Slc7a4, Gask1b, Slco2a1, Nwd1, Tcea1-ps1, Tcn2, Acta2, Gldn, Nkd2, Ptgs2, Apobr, F3, Sphk1, Cxcl14, Cx3cl1, Prn, Lrrc32, Oasl1, Pid1, Gas6, Fyb1, Sfn, Loxl1,
Pierce1, Ier3, Ccn2, Plpp1, Ccl2, Penk, Ptp4a3, Shroom2, Gm43302, Kif1a, Gsn, St14, Vasn, Sulf1, Trp53inp1, Plau, Cxcl1, Tnfaip3, Klhdc7a, Btg2, Slit2, Crmp1, Dcxr, Ptprf, Plcd1,
Robo3, Alpk2, Perp, Gm21378, Ltbp2, Lox, Gpx3, Aebp1, Pear1, Il1rl1, Lyz2, Timp3, Atp2b4, B3galt5, Espn, Pm20d1, Lce1h, Gm14165, Tmem179, Apbb1ip, Igfbp7, Gfpt2, Ptgr1, Dapk1, Krt8,
Plscr2, Gm28635, Rplp0-ps1, Serpine2, Serpinb9b, Cercam, Ccl5, Shtn1, L1cam, Arhgap24, Itga2, Ephx1, Nup62cl, Rgs8, Aatk, Gm8116, Il11, Wsb2-ps, Pmaip1, Akr1c18, Zfand2a, Adm, Ccl7, Mmp2, Nuak2,
P2rx6, Mbp, Ccr7, Gfra1, Reln, Dusp1, Ubb-ps, Ngf, Gm11223, Cd80, Atp9a, Mmp9, Lif, Ecscr, A4galt, Klf4, Hmox1, Ngfr, H1f2, Ctsh, Coq8a, Lpin1, P2rx7, Gm20784, Rps8-ps1,
Dchs1, Prkar1b, Srxn1, Xdh, Sord, Cgnl1, Ecm1, Adamts1, Fbxo32, Arhgdib, Nqo1, Tmem51, Gm9625, Cryab, Cbx3-ps6, Akap12, Foxd3, Ift27, Slc4a11, Ampd3, Ddit4l, Cspg4, Cxcl16, Mmp10, Shisal2b, Atg9b,
Thbd, Plxdc2, Tagln, Fgd3, Glipr1, Nipal4, Cd109, Tap1, Sqstm1, Plekhb1, Atosa, Arhgef3, Mylk2, Ndrg1, Aldh1l1, Gm28437, Ptges, Cyba, Pias3, Mdm2, Tmsb15b2, Cyb5a, Plxnb3, Gm12684, Rpl17-ps8,
Tbc1d2, Gm12435, Tnc, H2bc4, Gm10356, Htra1, Prss23, Bloc1s2-ps, Ndufa12-ps, Fbln2, Stard13, Ccl9, Rai2, Bnc1, Hr, Dnase1l3, Cpt1c, Mapkapk3, Crabp1, Cemip, Klk8, Sulf2, Ces2e, Apod, Gria3,
Cnn2, Tlr9, Svop, Def6, Ifit1, Ano3, Plekhh2, Pmm1, Arl8a, Alox5, Atosb, Slc39a4, Tgfb1i1, Mgam, Adrb2, Fcgbpl1, Eng, Basp1, Serpine1, Snx30, Gm8199, Fxyd5, Itgb3, Rusc2, Gm13453,
Procr, Capg, Col28a1, Bhlhe40, Nfasc, Gas7, Hspb1, Sncg, Pltp, Map6, Lxn, Bgn, Gm8730, Hic1, Plpp3, Nectin4, Stox2, Sat1, Abhd4, Ak1, Sox10, Anxa8, Pcdh7, Renbp

Down-regulated or lower (250):
0610030E20Rik, 4931414P19Rik, 6030458C11Rik, 9430015G10Rik, A130010J15Rik, Adat1, Adipor2, AI597479, Aldh1l2, Amigo1, Ankle1, Anp32e, Ap3s1, Arglu1, Arhgap19, Arrb2, Atoh8, Atp10a, Rad54l, B4galt6, Bard1, BC030336, Bcl7a, Bicd1, Bmi1,
Bpnt2, Caap1, Cadm1, Carnmt1, Casp2, Cav2, Cbfb, Cbx1, Ccna2, Ccne2, Cd200, Cdc42ep1, Cdkn1b, Cdon, Celf1, Celf4, Chac1, Cmtm4, Cnot6l, Cplane2, Cpox, Cpsf6, Ctdspl, Dcbld2, Dctd,
Ddx11, Dhcr7, Dipk2a, Dlk2, Dr1, Dynll2, E2f2, Eef1e1, Eif4a1, Elfn2, Esrra, Etv5, Exosc7, Fam76b, Fam98a, Fastkd1, Fbl, Fbxo45, Fgf11, Fmr1, Fubp1, Gar1, Gatd1, Gemin4, Gid4,
Gja5, Glo1-ps, Gm10167, Gm11847, Gm11942, Gm12537, Gm12693, Gm13092, Gm13456, Gm13841, Gm14292, Gm14444, Gm14760, Gm15267, Gm15429, Gm15573, Gm2026, Gm21596, Gm29603, Gm3617, Gm4724, Gm4735, Gm5884, Gm6916, Gm7424,
Gm8210, Gm9800, Gpd1l, Gpt2, Gramd2a, Gstcd, H2az1, Hdac4, Hirip3, Hjurp, Hmga1b, Hmgb2, Hmgcr, Hmgcs1, Hnrnph3, Hnrnpr, Homer1, Hoxa10, Hsf1, Hycc2, Ifrd2, Igsf9, Jag2, Katnal1, Kbtbd8,
Kcnc1, Kcnf1, Kctd15, Klf10, Kras, Lbr, Lcorl, Lrrc20, Lsm8, Mbnl1, Mbnl3, Mcmdc2, Mdfic, Mex3a, Mllt6, Mmachc, Mogs, mt-Atp6, mt-Atp8, Mterf1b, Mthfd2, Mvd, Mzt1, Naa30, Naa50,
Nemp1, Neurl4, Nfya, Nlk, Nrn1, Nucks1, Nup155, Nup37, Oxnad1, Pagr1a, Pbx2, Pck2, Pif1, Pigg, Pimreg, Pla2g4b, Plekha7, Podxl, Pphln1, Ppp3cb, Prpf38b, Prrg1, Psg17, Ptbp3, Ptch1,
Ptges3, Ptma, Pwwp3a, Rab6b, Rad1, Rad54b, Rbpj-ps3, Rfx3, Rhobtb2, Ring1, Rnaseh1, Rnps1-ps, RP23-9C19.1, Rpia, Rpl14-ps1, Rpl3-ps1, Rpl9-ps7, Rps2-ps10, Rsbn1, Rtkn2, Rttn, Runx2, Samd1, Scai, Scd2,
Selenoi, Sephs1, Shisal1, Six4, Skp2, Slc16a1, Slc1a5, Slc24a5, Slc35a3, Slc5a3, Smco1, Smco4, Snrnp35, Socs4, Sox11, Srrm4, Srsf1, Srsf7, Stat5b, Styx-ps, Taf15, Tarbp1, Tardbp, Tbc1d31, Tfap4,
Thoc6, Tmem39a, Tmem47, Tmpo, Tnpo2, Tpbg, Tpsab1, Trmt61a, Tshz3, Ube3a, Ugcg, Utp25, Vma21, Wdr76, Wipf1, Wnt7b, Xlr3b, Yy1, Yy2, Zbed4, Zbtb12, Zbtb26, Zfp125, Zfp760, Zkscan8
